Organism: Mus musculus
Source: Enrichr library Drug Perturbations from GEO 2014
Set type: genes differentially expressed after treatment with a drug or compound
Resource: http://www.ncbi.nlm.nih.gov/geo/

Up-regulated or higher (151):
102098_AT, 5730408K05Rik, 96961_AT, Actb, Actg1, Actr2, Ahcy, Aldh2, Anp32b, Anxa1, Ap1ar, Arpc3, Atp5f1a, Atp5if1, B2m, Bcap31, Bex4, Brix1, Btg2, Bud31, C81567, Ca2, Capzb, Ccng1, Cd63,
Cd81, Cox17, Cox6a1, Cox6c, Cox7c, Ctsl, Dad1, Ddit4, Dscaml1, Dynll1, Ei24, Eif3j1, Emp3, Fcf1, Fkbp1a, Frrs1, Ftl1-ps2, G3bp1, Gabarapl1, Gapdh, Glrx3, Gm14438, Gm16409, GM19491, Gng5,
Gpi1, Gsto1, H2-T11-ps, H3f3b, Hdgf, Hmgn1, Hnrnph1, Hsd17b10, Hspa4, Hspa8, Hspd1, Ier2, Igtp, Irgm2, Itgb1, Itm2b, LOC100044627, Ly6a, Morf4l2, Mrfap1, Myl12b, Ndel1, Nhp2, Nop10, Nras,
Nsun2, Pabpc4, Park7, Parp2, Pcna, Pgam1, Pgk1, Pla2g12a, Pon2, Ppia, Prdx2, Prdx6, Rabac1, Ran, Rasl11b, Rbm14, Rbm17, Rbm3, Rbm8a, Rnaset2a, Rnf4, Romo1, Rpl10, Rpl13, Rpl18,
Rpl21, Rpl23a, Rpl27a, Rpl36a, Rpl37a, Rpl41, Rpl7a, Rpl8, Rplp0, Rps10, Rps17, Rps19, Rps23, Rps26, Rps27rt, Rpsa-ps10, S100a10, S100a11, S100a6, Sec11a, Sec61a1, Selenof, Sem1, Serinc3, Serp1,
Slc3a2, Smarca2, Smarcd2, Snhg1, Snhg6, Snrpd2, Sod1, Srp14, Srsf2, Steep1, Taf1d, Tapbp, Tgtp2, Tob1, Tpi1, Ubl5, Unc50, Uqcrb, Uqcrc2, Vps28, Ybx1, Yipf5, Ywhaq, Z22552, Zfp706,
Zmat3

Down-regulated or lower (48):
Fos, Upf3b, Wnk1, Ptma, Rps4x, Cd164, Myb, Fosb, Rpl5, Saraf, Clic4, Brd4, Akirin2, Calm2, Rps28, Jund, AI153421, Lmo2, Rps24, Psma3, Rack1, Gm15421, Cytip, Gm15772, Eef2,
Srrm1, Gas5, Ahnak, Mef2d, Gm10845, Rps12, Pcx, AI837905, Hspa9, Clk1, Ctla2b, Tax1bp1, Rpl3, Chd4, Rps18-ps6, Rps11, Nucleolin, Eif4a2, Pabpc1, Ski, Rac1, Gm12191, Cd47

Gene set: fluorouracil mus musculus gpl81 gds771 chdir
Study: GDS771
